Organism: Homo sapiens
Source: Harmonizome dataset Tahoe Therapeutics Tahoe 100M Perturbation Atlas
Set type: drug perturbation
Association: gene-drug perturbation associations by differential expression of gene following drug perturbation
Measurement: gene expression by RNA-seq

Increased expression (100):
HSP90AB1 PTMA VIM RPS12 IMMP2L RPL4 CADM2 RPS6 COL11A1 HSP90AA1 HSP90B1 COL5A2 RPS2 ADGRV1 COL3A1 CALR PCDH9 MACF1 RAD51B HCN1 PDE4D TMSB10 NPM1 MKI67 CTNNA3
FUS DPYD ERO1A FOXP2 HNRNPDL RPL11 NPAS3 PRKDC SET EIF1 PDGFC HSPD1 SRRM2 PABPC1 GALNTL6 ATP5F1E SIK2 MPG SEMA3E RBM39 PCLO ARHGAP15 RPS4X YWHAB GPC3
RPL17-C18orf32 SEMA6A EIF5B SUPT5H YWHAE SOX5 COL1A2 ZFP36L1 RACK1 SHROOM3 SLC25A5 RPLP2 TPT1 PDCD5 TOP2A TENM2 CALM2 MEF2A FTL MATR3 PROS1 CANX RPL37 HMGB1 NALF1
HMGN2 GOLGB1 TMSB4X RPLP1 TUBA1B HNRNPH1 EFNA5 ERC2 CHD4 SYNE2 NAP1L1 RPL12 SPTBN1 EIF4G3 B2M KPNB1 TUT4 RPS3 CALM1 PKM NR2F1 SLC38A2 ELP4 ARL6IP1 BABAM2

Decreased expression (100):
- TSC22D2 (TSC22 domain family member 2)
- BACH2 (BACH transcriptional regulator 2)
- PEG10 (paternally expressed 10)
- FNDC3B (fibronectin type III domain containing 3B)
- SMG1 (SMG1 nonsense mediated mRNA decay associated PI3K related kinase)
- UTRN (utrophin)
- PHIP (PHIP subunit of CUL4-Ring ligase complex)
- PUM2 (pumilio RNA binding family member 2)
- POTEF (POTE ankyrin domain family member F)
- MAP4 (microtubule associated protein 4)
- GNB1 (G protein subunit beta 1)
- DDAH1 (dimethylarginine dimethylaminohydrolase 1)
- JMJD1C (jumonji domain containing 1C)
- RAPGEF2 (Rap guanine nucleotide exchange factor 2)
- PARD3 (par-3 family cell polarity regulator)
- ATXN2 (ataxin 2)
- CDH6 (cadherin 6)
- RLF (RLF zinc finger)
- MED13L (mediator complex subunit 13L)
- PGAP1 (post-GPI attachment to proteins inositol deacylase 1)
- GAPDH (glyceraldehyde-3-phosphate dehydrogenase)
- STRN3 (striatin 3)
- HNRNPC (heterogeneous nuclear ribonucleoprotein C)
- ECT2 (epithelial cell transforming 2)
- ERBB4 (erb-b2 receptor tyrosine kinase 4)
- KCTD16 (potassium channel tetramerization domain containing 16)
- IARS1 (isoleucyl-tRNA synthetase 1)
- OSBPL10 (oxysterol binding protein like 10)
- MAP3K2 (mitogen-activated protein kinase kinase kinase 2)
- MLLT10 (MLLT10 histone lysine methyltransferase DOT1L cofactor)
- UBR5 (ubiquitin protein ligase E3 component n-recognin 5)
- FBXO11 (F-box protein 11)
- BMPR2 (bone morphogenetic protein receptor type 2)
- SRP54 (signal recognition particle 54)
- ZEB2 (zinc finger E-box binding homeobox 2)
- DIP2B (DIP2 acetate--CoA ligase B (putative))
- HNRNPA2B1 (heterogeneous nuclear ribonucleoprotein A2/B1)
- RHOA (ras homolog family member A)
- GNAQ (G protein subunit alpha q)
- SAMD4A (sterile alpha motif domain containing 4A)
- VPS13B (vacuolar protein sorting 13 homolog B)
- UBE2K (ubiquitin conjugating enzyme E2 K)
- RC3H1 (ring finger and CCCH-type domains 1)
- DYRK1A (dual specificity tyrosine phosphorylation regulated kinase 1A)
- FAM171B (family with sequence similarity 171 member B)
- PPP4R1 (protein phosphatase 4 regulatory subunit 1)
- CKAP2 (cytoskeleton associated protein 2)
- ACTR3 (actin related protein 3)
- URI1 (URI1 prefoldin like chaperone)
- SUCO (SUN domain containing ossification factor)
- NFAT5 (nuclear factor of activated T cells 5)
- PFN1 (profilin 1)
- ACSL3 (acyl-CoA synthetase long chain family member 3)
- TBC1D12 (TBC1 domain family member 12)
- NCKAP1 (NCK associated protein 1)
- SEC31A (SEC31 homolog A, COPII component)
- NDUFV2 (NADH:ubiquinone oxidoreductase core subunit V2)
- TJP1 (tight junction protein 1)
- SP3 (Sp3 transcription factor)
- NHSL1 (NHS like 1)
- TRIO (trio Rho guanine nucleotide exchange factor)
- MKLN1 (muskelin 1)
- ADNP (activity dependent neuroprotector homeobox)
- PPP3R1 (protein phosphatase 3 regulatory subunit B, alpha)
- HMCN1 (hemicentin 1)
- SUGT1 (SGT1 assembly cochaperone of MIS12 kinetochore complex)
- SEMA3C (semaphorin 3C)
- MTF2 (metal response element binding transcription factor 2)
- EIF3E (eukaryotic translation initiation factor 3 subunit E)
- HDAC9 (histone deacetylase 9)
- PRKD1 (protein kinase D1)
- FNDC3A (fibronectin type III domain containing 3A)
- UBXN7 (UBX domain protein 7)
- RYBP (RING1 and YY1 binding protein)
- ASH1L (ASH1 like histone lysine methyltransferase)
- MAP4K3 (mitogen-activated protein kinase kinase kinase kinase 3)
- PICALM (phosphatidylinositol binding clathrin assembly protein)
- BRMS1L (BRMS1 like transcriptional repressor)
- CITED2 (Cbp/p300 interacting transactivator with ED-rich tail 2)
- RFX7 (regulatory factor X7)
- ENAH (ENAH actin regulator)
- G2E3 (G2/M-phase specific E3 ubiquitin protein ligase)
- USP3 (ubiquitin specific peptidase 3)
- CAPZA1 (capping actin protein of muscle Z-line subunit alpha 1)
- GOLPH3 (golgi phosphoprotein 3)
- ARL13B (ARF like GTPase 13B)
- WNK1 (WNK lysine deficient protein kinase 1)
- MAP1LC3B (microtubule associated protein 1 light chain 3 beta)
- ZFR (zinc finger RNA binding protein)
- MARCHF6 (membrane associated ring-CH-type finger 6)
- OLA1 (Obg like ATPase 1)
- BMPR1A (bone morphogenetic protein receptor type 1A)
- CAMTA1 (calmodulin binding transcription activator 1)
- KCMF1 (potassium channel modulatory factor 1)
- HNRNPU (heterogeneous nuclear ribonucleoprotein U)
- TAOK1 (TAO kinase 1)
- PRTG (protogenin)
- NEK7 (NIMA related kinase 7)
- PTK2 (protein tyrosine kinase 2)
- KPNA2 (karyopherin subunit alpha 2)

Gene list: Nafamostat (mesylate)_NCI-H661
Nafamostat (mesylate) perturbation in NCI-H661 cell line (Tahoe Therapeutics)
